CAMK1 knockdown 96h A375
Homo sapiens, Enrichr library L1000 Kinase and GPCR Perturbations

Set type: genes differentially expressed after knockdown, knockout, mutation or overexpression of the named gene
Resource: https://clue.io/

Up-regulated or higher (300):
STAB1, FBXL5, IL13, KCNQ4, XCR1, SLC5A12, ERCC2, LINC00312, RPL7, ATP8B2, FZR1, FAM131B, TMPRSS4, POLM, PGLYRP1, GH2, IER3IP1, CAPZA1, MAGEL2, NMUR1, SLC12A6, SMTN, SPTB, GAPDHS, MAGOHB,
OVOL2, PRRC2A, OPRD1, RAD21L1, ABO, BBS7, FKBP6, LUZP4, MLLT3, ZNF343, SMAP1, SLC23A2, POLH, NLGN1, CLCA4, FOXJ2, ATP13A3, BCL2L14, SLC35G2, CASP9, SNX24, TUBA8, KCNK13, DRG2, LRRC49,
TMEM120B, CAB39, TDG, DEPDC5, FAM182A, GPR25, PCDH1, AGTR2, SCG5, DLC1, DOHH, KRT84, PTCD2, PTHLH, ATP6AP2, ACSS3, SBSPON, HGC6.3, H2BC15, KCNMB3, SPPL2B, CCT8L2, IFNG, P2RX3, SDK2,
ADAM18, RARRES1, BOK, RECK, TRMT2A, RTEL1, PEX7, KIF24, TRPA1, RGS6, RBMXL2, LOC100130331, CYRIB, ADGRF1, FKBP14, ERMAP, P2RY10, NPRL3, PDLIM4, TM7SF2, ZP2, KPNA6, GP1BB, PLCB3, GPR107,
ITGAM, TAP2, GCAT, SLC17A6, ZNF529, EDDM3A, SGTA, SSTR5, ALPI, SLC9A1, DCAF10, GNL3LP1, CACNG5, CSN2, CRYBG2, ADGRE3, ALX4, PIGB, LAMB3, SH2D1A, CCDC144A, CPT1A, HTR2B, ZFP37, AFDN,
H2AX, TIPRL, LOC257152, PRO2012, KCNC1, MDM4, SH3PXD2A, SCAND2P, PRPS1L1, FOXN3-AS2, DRD5, VPS13C, OR2J2, CHRNA10, DALRD3, KIF5C, MANBA, OR7A10, CBARP, FAM106A, NMT2, CAMTA2, MCF2, INPP5J, NSA2,
TMEM106C, ANKRD12, GNRH1, RANBP10, SLC28A2, BIN3-IT1, WDR44, RXFP3, MRTFA, ZNF10, PHF14, ANKH, MEG3, MTRF1L, AURKB, OR6A2, FAM222B, ACOXL, ERC1, OR12D3, LY6G6E, ZNF157, RMND5B, TSHZ2, NUAK1,
B4GALT7, XRCC6, MGP, SLC25A30, STK10, FABP3, SLC30A5, SOBP, BRAP, EFEMP2, PF4V1, TNNI2, ZNF205-AS1, EIF5B, SLC43A1, MAN2A2, ITM2B, LTB4R2, RAD50, POU2F2, PDZD2, LHPP, SUPT5H, MCCC1, ZNF771,
ZNF254, AKAP4, OXCT2, ZNF205, FAM13C, KCND3, PKDREJ, CTIF, RS1, ZNF609, TTC12, ZBBX, TCF25, SOX1, POU3F3, ICAM3, ARHGAP25, RANBP1, ZNF76, MTO1, PRND, TRIM26, PLAAT1, RAB2A, LRP3,
TTBK2, MFSD11, SCAND1, ITPK1, DMC1, ECSIT, CFAP43, CCT5, HDAC6, PHF20L1, CRYBB2P1, NPAP1, KIAA1654, PPBPP2, ZNF335, HOOK2, CXCL6, HK3, WDR37, ITGB1, NIPAL3, MYCBP2, MGC2752, RAG2, LAMC2,
PARVA, CLOCK, SLCO1A2, DECR1, ABL1, CENPS, NOL10, P4HTM, GOT2, MYBPC3, FAM215A, ELAC2, VCPIP1, AVP, METTL4, PHF10, TIMM10, GPR75, AXIN1, PIGL, SPATA31C2, B9D1, TBCCD1, RREB1, CCNK,
DHX35, CEP295, ACTL7B, PCNP, PRPSAP2, H3C6, PEX16, PPP1R3D, LRCH1, BAD, CACNA1C, SLC2A4, ZNF287, SLC25A16, ARID1A, RPGR, COMT, NAGLU, STAT5B, NOL7, UBE2D3, C2orf42, MC2R, TAS2R10, PTDSS2

Down-regulated or lower (300):
AAAS, ABI2, ABRAXAS2, ACIN1, ADAM17, ADAM20, ADIPOR1, AGPAT5, AIMP1, AKAP5, ALOXE3, AMHR2, ANKMY1, AOC4P, ARNT2, ART1, ASAP3, ASIC1, ASPHD1, ASTE1, AVL9, AZGP1, B3GALT4, BIRC2, BRCA1,
BRD7, BTBD18, BUB1B, C3orf36, C6orf15, CACNG1, CCDC198, CCDC28B, CCR6, CD38, CD58, CD5L, CDC20, CDKL5, CEACAM4, CENPI, CEP192, CHPF, CHRD, CHRNB3, CHST3, CIITA, CNOT8, COL19A1, COMMD9,
COQ8A, COX16, CPN1, CPS1-IT1, CRYGC, CSF2, CSTF2, CTNND1, CTSL, DCX, DDX47, DEDD, DIPK1A, DNAAF8, DNM1, DNM2, DOC2B, DOK4, DONSON, DPEP3, DPYSL4, DTNB, DUOX1, DUSP3, DYNC2H1,
EIF3J, EN1, ENDOU, ENTPD6, EP300, EPHX3, ERCC6L, ERMP1, ERVMER34-1, EVPL, EXOC7, EXOG, F12, FAM66D, FCN2, FCN3, FEV, FGF16, FKBP4, FNDC11, FOXRED2, GABRA3, GALNT11, GCNT2, GDE1,
GEMIN8, GJA1, GJB1, GJB3, GJC2, GLI1, GPATCH4, GPR135, GPRIN2, GUCA1B, H1-6, HABP4, HIF1A, HIRIP3, HJURP, HMGCS1, HOPX, HR, HTR1D, HTRA2, ICAM1, IFI16, IFNA10, IFNA6, IGFBP7,
IGSF3, IHH, INTS3, JADE1, JRK, KIR2DS5, KLF12, KLF15, KLK8, KPLCE, KREMEN2, KRT17, KRT35, LAT2, LGALS13, LILRA1, LIM2, LIMD1, LINC01711, LITAF, LRRC61, LSG1, MAP6D1, MAPRE3, MARCHF6,
MAT2A, MCHR1, MCM2, MED13, MED16, MED31, MEN1, METTL3, MIER2, MKS1, MMADHC, MNMIP1, MRC2, MRM1, MRPL18, MRPS12, MTMR8, MVK, NDUFA9, NDUFB2, NEUROD4, NIN, NLE1, NPPA, NPTX2,
NPTXR, NRF1, NSDHL, OBP2A, OCRL, ODF1, OR12D2, OR1A1, OR5I1, OSBPL10, OTUD7B, OTULINL, OXA1L, PADI1, PAK6, PCBP1, PCNA, PEAK1, PEG10, PFN1, PHLDB1, PLA2G4A, PMS2P1, PNLIPRP1, POLE3,
POLL, PREPL, PREX2, PRKN, PRODH2, PRUNE1, PSMB6, PSMD7, PSME3IP1, PTCD1, PTPN3, PTPRZ1, PUS7L, PYCR1, PYGO1, RAB3D, RAB7A, RAD51AP1, RASAL2, RBM4B, RBMS1, RBMS2, RBMX, RCE1, RCL1,
RDH8, RFC3, RND2, RNF19A, RPL39L, RPL7A, RRM2, SCLY, SCNN1G, SDC1, SDHA, SERINC1, SESN1, SF3B2, SH3BP1, SH3YL1, SLC16A5, SLC22A2, SLC22A6, SLC39A2, SLC4A2, SMC1A, SMPD1, SNCB, SNRNP200,
SORBS2, SPOCK1, STAMBPL1, STEAP4, STYXL1, SUOX, TAS2R7, TBC1D13, TCF20, TFAP4, TGFA, THOC6, THTPA, TIMELESS, TIMM8A, TK1, TLX3, TMEM151B, TMEM254, TMEM80, TNNC1, TNPO3, TOGARAM1, TOM1L1, TP53BP2,
TRAFD1, TRAPPC14, TRAV8-3, TRGV5, TRIM33, TRIM66, TRPM8, TSN, TUBB6, TYW2, UBE2I, UBE4B, ULBP2, UNC5C, UPF3B, VIPR1, WDR48, YWHAZ, ZIC4, ZMIZ1, ZNF142, ZNF174, ZNF197, ZNF473, ZNF507
